Organism: Homo sapiens
Source: Enrichr library LINCS L1000 Chem Pert Consensus Sigs
Set type: genes differentially expressed after treatment with a drug or compound
Resource: https://maayanlab.cloud/sigcom-lincs/#/Download

Up-regulated or higher (247):
ACKR3, ACOT7, ACTA2, ADD3, ADI1, AEBP1, AK1, AK4, AKAP12, ALCAM, ALDH5A1, ALOX5AP, AMMECR1, ANK2, ANO1, APOD, AREG, ASCL1, ATP2A3, ATP8B1, AUTS2, AZGP1, BBOX1, BEX1, BGN,
BHMT, BICD2, CA12, CALB1, CALCA, CALML3, CAPRIN2, CBX1, CD36, CDC20, CDCA4, CDH1, CDH11, CEACAM5, CEP170, CFD, CFH, CH25H, CHCHD7, COCH, COL14A1, COL21A1, COL3A1, COL6A3, COXFA4L2,
CPA3, CRCT1, CRISP3, CST7, CTSC, CTSH, CXCL12, CXCL14, CYBA, DACT1, DCLK1, DKK1, DLK1, DNAJC9, DPYSL2, DUSP1, EDNRA, EIF1AY, EIF4E, ELN, ENC1, ENO1, ENPP4, EPCAM, ERBB4,
EREG, ETS2, EXOSC4, EZR, F3, FABP5, FABP7, FBLN2, FBLN5, FBN2, FBP1, FBXO11, FBXW12, FGF1, FKBP3, FLT3, FMO1, FST, FSTL1, GALC, GALNT10, GINS2, GNA14, GNPTAB, GREB1,
GREM1, GSPT2, HELLS, HERC6, HMGB3, HMGCS1, HNRNPA3, HS3ST1, HSPA2, HSPB8, ID4, IGFBP4, IGFBP5, IGFBP6, IKBKE, IKZF1, IL6, INHBA, IRX5, ISOC1, KCNJ15, KDM5D, KLK12, KRAS, KRT19,
LAMA2, LMNB1, LPCAT1, LSM5, LTBP1, LYZ, MAGED1, MALL, MAP1A, MAP7, MARCKSL1, MAT2A, MATN2, MBP, METRN, MFAP2, MFAP3L, MFAP4, MLPH, MSMB, MTCL1, MUC5B, MX1, MXRA8, MYBPC1,
MYD88, MYLK, NCALD, NCK2, NEBL, NFATC3, NID2, NIP7, NOL3, NOTCH2, NOTCH2NLA, NR2F6, NREP, NTRK2, NUP85, ODC1, OGFRL1, OLFM1, PCOLCE2, PCP4, PDGFRL, PDZK1, PHKA1, PHLDA1, PIP,
PKP1, PLAGL1, PLEKHJ1, PLIN3, PLK2, PLPP3, PPP2R5E, PRODH, PRPS2, PRR11, PTGS2, PTHLH, PTP4A2, PTPN13, PTPRN2, RAB25, RABGAP1L, RBP1, RCAN1, RET, RFTN1, RGS4, RHOBTB3, RNASE1, RRS1,
RUNX1, S100A14, SAMSN1, SDC2, SFRP1, SFRP4, SLC24A3, SLC27A2, SLC4A4, SMS, SORD, SORL1, SOX9, SPARCL1, SPINK5, SPINT2, SRD5A1, SRPX, STK39, STXBP2, SUMO3, TFF1, TFF3, THBS1, THBS2,
THBS4, THY1, TMEM176A, TMEM176B, TNFAIP6, TPPP3, TSPAN8, TSPYL5, TTC39A, TTN, TUBB, TUBB2A, TUBB3, TUBB4B, TUBB6, TXNIP, UBE2E3, UBE2G2, VCAN, YWHAH, ZNF160, ZNF721

Down-regulated or lower (247):
HACD1, OSTM1, FGFR2, SCML1, CXADR, SGK1, GLRX, CYFIP1, MDFIC, GOLM1, NCAM1, RNF6, SLC9D1, WASHC4, PTP4A1, CD40, LRP10, TSC22D1, CDC45, PDZK1IP1, YES1, FZD6, GOLT1B, UVRAG, MUC16,
FKBP11, IFNGR1, GIMAP6, NPR1, PCBP2, SVIL, SUZ12, CTH, SNAP23, REG1A, TNFRSF10B, BCAT1, DDIT4, COPA, SORBS2, CCL20, CFB, ANKRD12, SIDT2, CREB3, ELK3, CDKN1A, LST1, AMIGO2, CHI3L1,
GABRE, ANXA4, LPAR6, TMEM135, AKR1C3, ADAM10, RERE, DXO, FOSB, EFNA1, ALG5, SREBF1, TIMP3, BCHE, TM4SF4, ST6GAL1, BMI1, NRCAM, MT1M, DGKD, BASP1, KCTD14, COL6A1, SPON1, UBE2B,
TLN1, SLPI, SEZ6L2, CYBRD1, NEDD9, LMO2, TM4SF1, GC, TMEM126B, PIK3C2A, ARF3, BST2, HPSE, PCK1, CXCL13, HOXB2, LAMA5, MAT2B, RFX5, ZFP36L1, SRGN, VPS28, DGAT1, LMAN1, CLDN1,
NEU1, GTF2B, AKR1B10, TNFAIP2, ASAP1, CX3CL1, MAGEA3, PTPRM, GPNMB, CASP10, TRPM4, CBS, CAMK2N1, MTMR11, PLD3, QPCT, HSPA6, TGM2, S100A10, TNFAIP3, HNMT, ELP1, GANAB, LEF1, ABCC3,
CALD1, ACP2, REG3A, GNAS, IRS2, MMP12, ANXA1, RAB13, CHN1, DNAJB9, CEP57, ITGA6, CD200, PRSS23, KCTD12, CCNG1, HBP1, SLC16A5, LYPD1, MAFB, FOXO1, ATF3, GBP1, TNFSF10, PRAME,
DNAJB1, YIF1A, CCL4, HMOX1, SIK1, AKR1C1, GIMAP4, CAV1, PLPPR1, TRAM1, NVL, EMC7, KRT7, SLC1A3, TMEM59, CPD, CAV2, APOB, CES1, FDX1, PSAT1, DNAJA3, ABHD4, HOXB7, CHST15,
SLC38A1, KDM3A, ATF4, TM4SF20, HERPUD1, ACSL3, GBP2, CAPN2, YPEL5, WDR7, PAK1, CDC42EP3, EMP1, MMP7, ADH1C, AKR1C2, CLEC2B, STOM, ST18, C3, CS, SLC38A2, OSER1, FXYD5, GRIA2,
AMOTL2, IPO13, CDIPT, CNOT8, GRB7, GADD45B, CSRNP2, PLAT, ORM1, TPST2, ADAMDEC1, ATP6V1D, TSPYL2, APOC1, SRRM2, CLIP3, IQGAP2, CPB1, PLAC8, PRKCA, SLC16A1, FUCA1, BET1, SETDB1, S100A8,
CHN2, RRAS2, ALG8, GSDME, CYB561, NCK1, CAMLG, LAMB3, PACSIN2, ALB, S100A9, LIMA1, TGFBR2, TDO2, GNA11, RNF167, MEIS1, DPYD, ANPEP, PRKACB, PIEZO1, SSR4

Gene list: Ryanodine
